# LJP006 HCC515 24H-PD-0325901-1.11

Organism: Homo sapiens
Source: Enrichr library LINCS L1000 Chem Pert
Set type: genes differentially expressed after treatment with a drug or compound
Resource: https://clue.io/

Up-regulated or higher (139):
- AAMDC (adipogenesis associated Mth938 domain containing)
- ABAT (4-aminobutyrate aminotransferase)
- ADAMTS1 (ADAM metallopeptidase with thrombospondin type 1 motif 1)
- ADIRF (adipogenesis regulatory factor)
- AGT (angiotensinogen)
- AHNAK (AHNAK nucleoprotein)
- AKR1C1 (aldo-keto reductase family 1 member C1)
- AKR1C2 (aldo-keto reductase family 1 member C2)
- ANXA4 (annexin A4)
- APOA1 (apolipoprotein A1)
- ARMCX6 (armadillo repeat containing X-linked 6)
- ATP2B4 (ATPase plasma membrane Ca2+ transporting 4)
- BBOX1 (gamma-butyrobetaine hydroxylase 1)
- BNIP3L (BCL2 interacting protein 3 like)
- BTG1 (BTG anti-proliferation factor 1)
- C1RL (complement C1r subcomponent like)
- C3 (complement C3)
- C5orf15 (chromosome 5 open reading frame 15)
- CAPN1 (calpain 1)
- CARMIL1 (capping protein regulator and myosin 1 linker 1)
- CAST (calpastatin)
- CAT (catalase)
- CCNG2 (cyclin G2)
- CD46 (CD46 molecule)
- CDH1 (cadherin 1)
- CEBPD (CCAAT enhancer binding protein delta)
- CETN2 (centrin 2)
- CFB (complement factor B)
- CRYAB (crystallin alpha B)
- CXADR (CXADR cell adhesion molecule)
- CYP1B1 (cytochrome P450 family 1 subfamily B member 1)
- CYP4B1 (cytochrome P450 family 4 subfamily B member 1)
- CYP51A1 (cytochrome P450 family 51 subfamily A member 1)
- DAB2 (DAB adaptor protein 2)
- DEFB1 (defensin beta 1)
- DHCR24 (24-dehydrocholesterol reductase)
- DNAJB9 (DnaJ heat shock protein family (Hsp40) member B9)
- DPP4 (dipeptidyl peptidase 4)
- DSP (desmoplakin)
- EFNB2 (ephrin B2)
- EMP2 (epithelial membrane protein 2)
- F13A1 (coagulation factor XIII A chain)
- FARP1 (FERM, ARH/RhoGEF and pleckstrin domain protein 1)
- FDFT1 (farnesyl-diphosphate farnesyltransferase 1)
- FGA (fibrinogen alpha chain)
- FGB (fibrinogen beta chain)
- FGG (fibrinogen gamma chain)
- FN1 (fibronectin 1)
- FOLR1 (folate receptor alpha)
- FOSL2 (FOS like 2, AP-1 transcription factor subunit)
- FOXC1 (forkhead box C1)
- GLS (glutaminase)
- GLUL (glutamate-ammonia ligase)
- GSN (gelsolin)
- H2AC6 (H2A clustered histone 6)
- HMGCR (3-hydroxy-3-methylglutaryl-CoA reductase)
- HMGCS1 (3-hydroxy-3-methylglutaryl-CoA synthase 1)
- HMOX1 (heme oxygenase 1)
- HSPB1 (heat shock protein family B (small) member 1)
- IDH1 (isocitrate dehydrogenase (NADP(+)) 1)
- IL6ST (interleukin 6 cytokine family signal transducer)
- JUP (junction plakoglobin)
- KCNJ16 (potassium inwardly rectifying channel subfamily J member 16)
- KRT19 (keratin 19)
- KRT4 (keratin 4)
- KRT5 (keratin 5)
- KRT7 (keratin 7)
- KRT8 (keratin 8)
- LAMP2 (lysosome associated membrane protein 2)
- LCN2 (lipocalin 2)
- LEPROT (leptin receptor overlapping transcript)
- LGALS3 (galectin 3)
- LOC100505650
- LTBP1 (latent transforming growth factor beta binding protein 1)
- LTF (lactotransferrin)
- MAF (MAF bZIP transcription factor)
- MSMO1 (methylsterol monooxygenase 1)
- MT1F (metallothionein 1F)
- MUC1 (mucin 1, cell surface associated)
- MVP (major vault protein)
- MXRA5 (matrix remodeling associated 5)
- MYL9 (myosin light chain 9)
- NDRG1 (N-myc downstream regulated 1)
- NEAT1 (nuclear paraspeckle assembly transcript 1)
- NEBL (nebulette)
- NFIL3 (nuclear factor, interleukin 3 regulated)
- NUPR1 (nuclear protein 1, transcriptional regulator)
- OAT (ornithine aminotransferase)
- PDZK1 (PDZ domain containing 1)
- PDZK1IP1 (PDZK1 interacting protein 1)
- PERP (p53 apoptosis effector related to PMP22)
- PIK3R3 (phosphoinositide-3-kinase regulatory subunit 3)
- PPP1R3C (protein phosphatase 1 regulatory subunit 3C)
- PRSS23 (serine protease 23)
- PYCARD (PYD and CARD domain containing)
- QPRT (quinolinate phosphoribosyltransferase)
- RARRES1 (retinoic acid receptor responder 1)
- RBM47 (RNA binding motif protein 47)
- RSRP1 (arginine and serine rich protein 1)
- S100A10 (S100 calcium binding protein A10)
- S100A14 (S100 calcium binding protein A14)
- S100A7 (S100 calcium binding protein A7)
- SC5D (sterol-C5-desaturase)
- SCD (stearoyl-CoA desaturase)
- SCNN1A (sodium channel epithelial 1 subunit alpha)
- SERPINF1 (serpin family F member 1)
- SH3YL1 (SH3 and SYLF domain containing 1)
- SLC2A3 (solute carrier family 2 member 3)
- SMPDL3A (sphingomyelin phosphodiesterase acid like 3A)
- SPINT1 (serine peptidase inhibitor, Kunitz type 1)
- SPINT2 (serine peptidase inhibitor, Kunitz type 2)
- SPOCK2 (SPARC (osteonectin), cwcv and kazal like domains proteoglycan 2)
- SQLE (squalene epoxidase)
- SULT1A1 (sulfotransferase family 1A member 1)
- TACSTD2 (tumor associated calcium signal transducer 2)
- TCTA (T cell leukemia translocation altered)
- TGFBR3 (transforming growth factor beta receptor 3)
- TIAM1 (TIAM Rac1 associated GEF 1)
- TIMP3 (TIMP metallopeptidase inhibitor 3)
- TJP2 (tight junction protein 2)
- TMT1A (thiol methyltransferase 1A)
- TNS3 (tensin 3)
- TPP1 (tripeptidyl peptidase 1)
- TPSB2 (tryptase beta 2)
- TRAM1 (translocation associated membrane protein 1)
- TSC22D3 (TSC22 domain family member 3)
- TTC39A (tetratricopeptide repeat domain 39A)
- TUSC3 (tumor suppressor candidate 3)
- UBXN4 (UBX domain protein 4)
- UCP2 (uncoupling protein 2)
- UGDH (UDP-glucose 6-dehydrogenase)
- VAMP8 (vesicle associated membrane protein 8)
- VAT1 (vesicle amine transport 1)
- VAV3 (vav guanine nucleotide exchange factor 3)
- VEGFA (vascular endothelial growth factor A)
- VTCN1 (V-set domain containing T cell activation inhibitor 1)
- WSB1 (WD repeat and SOCS box containing 1)
- XBP1 (X-box binding protein 1)
- ZNF91 (zinc finger protein 91)

Down-regulated or lower (105):
ABHD6, APLP1, ASF1B, ASPM, AURKA, AURKB, BASP1, BIRC5, BUB1, BUB1B, CCDC85B, CCNA2, CCND1, CCNF, CDC20, CDC25A, CDC25B, CDC6, CDCA4, CDK1, CENPA, CENPE, CEP55, COL3A1, CTNNAL1,
CXCL14, DLGAP5, DPYSL2, DTL, DUSP4, DUSP6, ECT2, EFHD2, EIF5A, ETV1, ETV5, EXO1, EZH2, FABP5, FANCI, FBL, FEN1, GINS2, GPER1, HJURP, HMGA1, HOPX, IER3, IGFBP4, ITM2A,
KIF11, KIF14, KIF18B, KIF20A, KIF4A, MCM10, MCM2, MCM3, MCM4, MCM5, MCM7, MGLL, MKI67, MTHFD1, MTHFD2, MYC, NCAPG, NDC80, NETO2, NT5E, OLFM1, PBK, PDE2A, PHLDA1, PLAC8,
POLE2, PRKACB, PRKAR2B, PSRC1, RAP1GAP, RFC2, RGS5, RRM1, RRM2, SAP30, SFRP4, SPC25, SPRED2, SPRY2, SUV39H1, TACC3, TIMELESS, TMEM158, TMPO, TMSB15A, TOP2A, TPX2, TSPAN5, TSPAN8, UBE2S,
UBR7, USP1, WEE1, YKT6, ZEB1
